RP11-398K22.12-ASO_G0229852_03-DEGs
Homo sapiens, Enrichr library FANTOM6 lncRNA KD DEGs

Set type: genes differentially expressed after knockdown, knockout, mutation or overexpression of the named gene
Resource: https://fantom.gsc.riken.jp/6/

Up-regulated or higher (230):
TTC12, OXSM, FBXO44, PDE5A, ALDH3B1, CEBPD, TIPE1, LRRC2, ROR2, LOC124903002, PTPRH, MAP1LC3A, AJUBA, PRKAA2, FBXL20, ARHGAP20, SEMA4B, SLC38A11, APBB3, TNNT1, PLEKHG5, PIK3CD-AS2, FAM234B, HRCT1, PTX3,
SLC4A3, PIP4K2C, BCAM, ZMIZ1-AS1, ZSCAN18, ARHGEF5, TRIDDENT, PHYHD1, NPAS1, ABHD14A, ENGASE, GAL, PLAC9P1, ADAMTS5, HSD11B1L, MANSC1, SMPD3, SELENOP, CREG1, BBLN, CYFIP2, MST1, PPP1R3C, CLEC3B, LNCTAM34A,
TRAM2-AS1, RAB27B, HOTAIR, VMAC, FNBP1L, ABCG2, COL9A2, GXYLT2, ATP6V1G2, TUBG2, IDS, F10, TRMT44, PGAP2, RIPOR2, FAXDC2, SHISA4, SLC16A4, KTN1-AS1, CFAP263, LYRM9, FLRT3, ELFN2, SLC38A4, LUM,
CTSF, DKK1, ADAMTS1, CLU, VSIR, ACVR2A, ZMAT3, SALL2, AQP11, TSPAN10, TCEA3, LY6S-AS1, SACK1H, SIRT3, SMIM14, LINC02104, SEMA3D, FAM171B, DCN, COPB2-DT, PTCH1, DEPP1, CCNG1, SESN1, PPIC,
ALDH1A1, SDSL, SYNPO, LAMA5, HEG1, CNFN, CA5B, SEMA3C, CXCL12, SELENBP1, CFAP300, MICU3, KBTBD6, PODNL1, TUFT1, KCNK15, CLCN4, VWA8, PLCD4, RABL2A, KREMEN1, OSBPL7, LOC100130691, TGFBI, SHF,
CCN5, SLC1A1, TFDP2, PCMTD1, TEF, SLC16A5, ACOX2, CMBL, SMO, FBXL8, DYNC2LI1, MOXD1, FCHO1, ZNF337, GSTA4, SPACA9, GMPR, PLPPR4, TNS2, NDFIP2, EEF1A2, GGT5, FAM151B, PPL, PIK3C2B,
SPAAR, ZNF223, SMIM1, GTF2B, S100A6, RBKS, TP53TG1, PORCN, BMP4, OLFML1, ID2, CFD, ZDHHC24, MGARP, ABCC6P1, ARSD, GPR157, AK3, NOS1AP, DNAI3, NABP1, NPL, RASSF4, ADGRG1, GPRC5B,
ANKRD13C-DT, MAP4K3-DT, HSF4, TMEM91, AMIGO2, CITED2, GASK1B, ANKEF1, PLEKHG1, CALCRL, VWA5A, MEST, LINC02210, CEP126, LRRC17, RBM43, CPA4, SEMA3B, RTN2, ATP6V1G3, FAM217B, ERMP1, RNF215, PKD1L2, ZNF365,
CROT, UBXN2B, LGALSL, CATSPERT, COL4A5, SPATA18, MAP2K6, SYTL2, ALDH1A2, ZNF181, BCL3, SLC29A3, UBE2D4, GAS6-DT, LINC03011, BEX1, NUDT7, SLC45A1, TNFRSF10D, ABCC3, CD302, PROS1, RNASET2, DIO2, FCSK,
GDPGP1, IP6K3, ATP6V1G2-DDX39B, CLIC3, SNHG33

Down-regulated or lower (359):
SYTL4, CTBP2, KDM2A, VPS36, USP1, PARD3, SPOCK1, FOXL1, RHBDD1, HES1, ORC1, OXNAD1, CGAS, SUPT3H, MAFB, SNCAIP, WWC1, ZNF827, MED30, SCUBE3, SLC24A3, VRK1, ITPRIP, RGS4, SLC36A1,
EPHB2, SCD5, SLC22A4, ATR, BCAR3, KHDRBS3, COL23A1, LAMC1, SQLE, PAQR5, PSD3, SNRNP200, MTFP1, KIN, HES4, DRC8, APBA2, HIF1A, FMN1, DUSP1, TAF4, HTRA1, NFIC, TNIK, IKBKB,
RPS11, C19orf48P, PTPN14, CCNE2, TMEM116, RAD54B, GRIN2D, MARCHF7, MAD1L1, DTL, SPRY4-AS1, WDR4, CHAC1, LRCH1, SH2D5, LHFPL2, PPP6R3, NUP62, NIBAN1, POLA2, RAD18, TRPS1, VPS26B, SVIL, ATP9B,
SLCO4A1, RBM19, UBE2E3, AUTS2, CXCL1, AGAP3, LTBP2, CFAP44, TDRP, SNUPN, AJAP1, MPHOSPH6, UBE2F-SCLY, ITGA10, ITPR2, CCHCR1, UNG, RAB3B, ATE1, INPP5A, SEPTIN9, CDC45, ILRUN, LRSAM1, CLIP4,
CTTN, HIRIP3, KCNK2, CDC25A, MAGOH, TRAF2, BLOC1S5-TXNDC5, HDX, PTPN3, CCDC12, SH3BP5L, C1QTNF2, TMEM134, TTLL5, MIR4435-2HG, E2F8, NCAPH2, PKP4, MCM8, CARNMT1, HIC1, HACD2, ANAPC2, OLMALINC, RGS17,
PRKG1, GRK5, WDR62, HAS2, PABPC4, MCM7, FOXC2, MELK, SPRY4, MBNL1, CLTRN, HERC3, RAD51, TMEM201, LCMT1, XRCC2, SORT1, MATN2, CYTOR, LIMD2, ZMAT5, FARS2, BATF3, KRIT1, OAS3,
SRRD, NADSYN1, QTGAL, PPIEL, CRADD, EYA1, DOCK2, MAP3K3, CAMKK1, BIN3, CAMKK2, RILPL2, CHRM3, STAG1, DUSP5, EEIG1, PKMYT1, GCLC, VOPP1, SETX, MARCHF3, ZNF680, CERS6, CDT1, ATG7,
KCNN2, SPOCD1, DCAF5, MARCHF4, PDLIM5, MAP3K14, DDR2, RNF185, RRM1, MLEC, BLOC1S5, ZNF710, RGS12, EXD2, ACSS3, LOXL1-AS1, NUP85, APBA1, TFAP2C, WDR90, RFLNB, ADD1, RAD54L, LBR, SLC13A3,
CDK2, APOO, SPHK1, GPD2, DOT1L, THAP9-AS1, ZNF367, RPS23P8, STARD13, CWF19L2, CD274, NCAPD3, CDH13, IDH2, MCM3, CASP12, SLC1A4, TPGS2, OSBPL6, BMPER, GMPPB, GPAT4, MEF2C, LOC401312, AURKB,
HAUS8, RFX8, UBE2F, IL4I1, DOCK1, GLI1, MCM10, YPEL3, NR2F6, NUP155, DGKD, TBX15, FANCM, SNX8, NEK11, DCLK2, MSH6, CDC6, NUDCD1, MPZL1, MACIR, FAM180A, PID1, ITSN1, SMG5,
NUCKS1, OPA3, CITED4, OPTN, TIMM8A, ZNF486, SYNJ2, NAV3, VSTM4, NBAS, BECN1, WWP2, SPICE1, C9, ATAD3B, MEGF6, NUP188, FGF1, ATF4, MATR3, ZNF101, ASPH, TRAPPC12, ETS1, POLD1,
DDX11, RABIF, ARHGAP21, BID, ADPGK, DNAH5, PIGA, ROBO1, PSMD14, GALNT14, DLL4, EXOSC8, CKS1B, COL13A1, LONP2, PNP, ANGEL1, TLNRD1, INTS7, AMIGO3, KIAA1549L, CELF2, CNIH3, UBA5, DCUN1D2,
ADARB1, APBB2, NUP153-AS1, SIL1, FRMD3, TRPC6, MAPKAP1, MIR4479, RABGAP1L, UVSSA, SGIP1, AP5M1, THOC7, FOSL1, LIMS2, ATXN10, RMI1, THBD, PRDM8, ERRFI1, DDX39A, TAFA5, PPP2R3B, PDE8A, CEP83,
SLC6A9, LOC119746555, TPD52L2, RIPOR3, KANK2, DCLRE1B, C1QTNF5, RAC3, PSMC3IP, RGPD5, RBPMS, AP2B1, DPP9, CHTF18, ZNF726, SYNE3, PTPRG, CEP350, NR2C2AP, NUBP1, BMAL2, YAP1, TDP1, NUP98, CSPP1,
SNX24, MAP3K7, DNAJC9, KRTAP1-5, PRPF19, SNX25, TRAPPC9, TATDN1, TEAD1
